Organism: Rattus norvegicus
Source: Enrichr library TG GATES 2020
Set type: genes differentially expressed in rat or human cells and tissues after a compound
Resource: https://toxico.nibiohn.go.jp/english/

Genes (99):
Ccnb2, Plce1, Zcchc7, Ptger3, Dnajb14, Arhgap5, Odf2l, Golph3l, Loxl2, Tspyl4, Eea1, Ppp2r1b, Akap9, Cyp26a1, Utp20, Serf1, Upb1, Tpr, Acsm3, Knstrn, Aldh1a1, Mtmr7, Clip2, Eogt, Ugt2b1,
Ubash3a, Fabp4, Parp14, Dcaf6, Sall1, Map4k4, Plpp6, Irx1, Cacna1f, Pou2f2, Cdc20, Cdca2, Mga, Tagln, Apobec1, G6pc2, Rab30, Pspc1, Kif22, Zwilch, Galnt1, Chmp4c, Msh3, Sult2a6, Lrrn4,
Traf1, RT1-Ba, Kiaa0040, Cdca8, Cdkn3, Hps1, Golga4, Zfp846, Ccdc127, Anp32a, Per2, Angpt2, S100a3, Eri2, Shcbp1, Rin2, Pla2g6, Trim24, Gorab, B3gnt2, Itsn2, Slc22a30, Secisbp2l, Abcc3, Eif3a,
Ston2, Fdx2, Ggt5, Fabp7, Fkbp5, Tstd3, Nr1d2, Akr1b7, P2rx5, Crebbp, Mme, Tmem144, Sdad1, H2AW, Pdia5, Klhl23, Edil3, Fam13a, Nrbp2, Plekhh1, Hamp, Nap1l3, Slco3a1, Tlk1

Set: 7d CHL
